# Ranolazine_A-172

Organism: Homo sapiens
Source: Harmonizome dataset Tahoe Therapeutics Tahoe 100M Perturbation Atlas
Set type: drug perturbation
Association: gene-drug perturbation associations by differential expression of gene following drug perturbation
Measurement: gene expression by RNA-seq

Ranolazine perturbation in A-172 cell line (Tahoe Therapeutics)

Increased expression (100):
MT2A ABCA1 TRIO DLG1 KCNMA1 B2M DCBLD2 NAV2 FBN1 TMSB10 SUCNR1 SBF2 GPC6 ATP13A3 COL1A2 SIPA1L3 GBE1 SLC39A11 OGA PGK1 HIP1 FNDC3B S100A10 ADAMTS6 CCND1
AVL9 PRRC2C CD44 ZEB2 ZFP36L1 BHLHE40 SPARC CENPF RPL35A MYOF C1orf21 SERPINE2 PTMA ADAM9 ABI3BP MED13L RHOBTB3 RAD50 ARL4C GULP1 SLC25A37 DIRAS3 CD109 TFPI HMGB2
AKT3 UBE2B ANKRD10 HLA-A MATR3 XPO1 ZC3H11A ITGAV RICTOR FBXL7 NGLY1 MBD5 PPP3CC ATP1B1 MMAB APAF1 CTSB MAP3K2 VAPA ANO6 TNKS SEPTIN11 S100A6 HIVEP2 FRMD4A
DSTN MT1X IL1RAP CBX3 GPCPD1 ALCAM NAV1 ANKRD12 NAP1L1 MSI2 SPAG9 PERP DST AAK1 TPT1 EXOC1 NBAS PTBP3 ARHGAP12 ATXN2 G3BP1 SETD5 TMSB4X AGPAT5 CEP192

Decreased expression (100):
- IGFBP3 (insulin like growth factor binding protein 3)
- AKAP12 (A-kinase anchoring protein 12)
- HSPA5 (heat shock protein family A (Hsp70) member 5)
- NDRG1 (N-myc downstream regulated 1)
- LOX (lysyl oxidase)
- PODXL (podocalyxin like)
- MAP1B (microtubule associated protein 1B)
- ABL2 (ABL proto-oncogene 2, non-receptor tyrosine kinase)
- COL5A1 (collagen type V alpha 1 chain)
- TIMP2 (TIMP metallopeptidase inhibitor 2)
- TPM4 (tropomyosin 4)
- RABGEF1 (RAB guanine nucleotide exchange factor 1)
- HSP90B1 (heat shock protein 90 beta family member 1)
- PARP14 (poly(ADP-ribose) polymerase family member 14)
- IFIT3 (interferon induced protein with tetratricopeptide repeats 3)
- C1D (C1D nuclear receptor corepressor)
- THBS2 (thrombospondin 2)
- VEGFA (vascular endothelial growth factor A)
- LOXL2 (lysyl oxidase like 2)
- SP100 (SP100 nuclear body protein)
- STC1 (stanniocalcin 1)
- IFIT2 (interferon induced protein with tetratricopeptide repeats 2)
- POTEF (POTE ankyrin domain family member F)
- SEPTIN9 (septin 9)
- FLNA (filamin A)
- P4HB (prolyl 4-hydroxylase subunit beta)
- POLR2A (RNA polymerase II subunit A)
- EZR (ezrin)
- ITGB1 (integrin subunit beta 1)
- EPAS1 (endothelial PAS domain protein 1)
- SAMD9 (sterile alpha motif domain containing 9)
- MX2 (MX dynamin like GTPase 2)
- CLIC4 (CLIC family member 4)
- EIF2AK2 (eukaryotic translation initiation factor 2 alpha kinase 2)
- L1CAM (L1 cell adhesion molecule)
- UAP1 (UDP-N-acetylglucosamine pyrophosphorylase 1)
- CANX (calnexin)
- VIM (vimentin)
- SCD (stearoyl-CoA desaturase)
- IQGAP1 (IQ motif containing GTPase activating protein 1)
- TAPBP (TAP binding protein)
- MYADM (myeloid associated differentiation marker)
- RAB7A (RAB7A, member RAS oncogene family)
- AHNAK (AHNAK nucleoprotein)
- TPM3 (tropomyosin 3)
- ENO1 (enolase 1)
- EGR1 (early growth response 1)
- ZNFX1 (zinc finger NFX1-type containing 1)
- GAPDH (glyceraldehyde-3-phosphate dehydrogenase)
- SLC5A3 (solute carrier family 5 member 3)
- CALR (calreticulin)
- EHBP1 (EH domain binding protein 1)
- STAT1 (signal transducer and activator of transcription 1)
- VCL (vinculin)
- ZSWIM6 (zinc finger SWIM-type containing 6)
- ITGA5 (integrin subunit alpha 5)
- CUL4A (cullin 4A)
- TNFRSF10B (TNF receptor superfamily member 10b)
- C6orf62 (chromosome 6 open reading frame 62)
- FOSL1 (FOS like 1, AP-1 transcription factor subunit)
- HSP90AB1 (heat shock protein 90 alpha family class B member 1)
- MNT (MAX network transcriptional repressor)
- AKAP9 (A-kinase anchoring protein 9)
- RSAD2 (radical S-adenosyl methionine domain containing 2)
- SAMD9L (sterile alpha motif domain containing 9 like)
- ASPH (aspartate beta-hydroxylase)
- PALM2AKAP2 (PALM2 and AKAP2 fusion)
- SPRED2 (sprouty related EVH1 domain containing 2)
- PLEC (plectin)
- PLOD2 (procollagen-lysine,2-oxoglutarate 5-dioxygenase 2)
- MEF2D (myocyte enhancer factor 2D)
- BRD4 (bromodomain containing 4)
- TAGLN2 (transgelin 2)
- HUWE1 (HECT, UBA and WWE domain containing E3 ubiquitin protein ligase 1)
- VMP1 (vacuole membrane protein 1)
- HILPDA (hypoxia inducible lipid droplet associated)
- IFI16 (interferon gamma inducible protein 16)
- ANXA5 (annexin A5)
- ANXA2 (annexin A2)
- AFF4 (ALF transcription elongation factor 4)
- EGFR (epidermal growth factor receptor)
- RIGI (RNA sensor RIG-I)
- KPNA4 (karyopherin subunit alpha 4)
- FTH1 (ferritin heavy chain 1)
- TGFB1 (transforming growth factor beta 1)
- OPTN (optineurin)
- MSN (moesin)
- IFI44L (interferon induced protein 44 like)
- BSG (basigin (Ok blood group))
- MYO9B (myosin IXB)
- QSOX1 (quiescin sulfhydryl oxidase 1)
- GFPT1 (glutamine--fructose-6-phosphate transaminase 1)
- NABP1 (nucleic acid binding protein 1)
- SERPINE1 (serpin family E member 1)
- COL5A2 (collagen type V alpha 2 chain)
- LENG8 (leukocyte receptor cluster member 8)
- DDIT3 (DNA damage inducible transcript 3)
- IFIH1 (interferon induced with helicase C domain 1)
- HDLBP (high density lipoprotein binding protein)
- ACLY (ATP citrate lyase)
